TENM3
Homo sapiens, Harmonizome dataset LINCS L1000 CMAP CRISPR Knockout Consensus Signatures

teneurin transmembrane protein 3.  (NCBI Entrez Gene Database, 55714)

Link: https://ncbi.nlm.nih.gov/gene/55714
Set type: gene perturbation
Association: gene-gene associations by differential expression of gene A following perturbation of gene B
Measurement: gene expression by L1000 assay

Increased expression (250):
ZDHHC6, TACSTD2, ABLIM1, CA2, GATM, FXYD3, SNCA, ADI1, LYZ, CTSC, CNTN1, CXCL12, PTPRN2, SFRP1, SERPINB5, SLC4A4, ANOS1, DNAJA3, LTF, PLA2G2A, MS4A4A, NEBL, ARPP19, PLSCR4, GPM6B,
MT1E, MS4A6A, MT1H, CDH3, F13A1, STOM, CXCL14, FAR2, CFI, SAMSN1, MT1F, TFF1, APLP2, GPX1, ALOX5AP, NNMT, FAM107A, MT1X, TNFSF10, ENPP2, C1QA, TSPAN1, TMEM176B, DAB2, DIXDC1,
RARRES1, SRGN, FHL1, ACKR3, HCLS1, QKI, COQ8A, DCXR, AQP4, GNAQ, CSRP3, PIR, PUF60, CALR, MT1HL1, NFIB, ERAP2, GUCY2C, TFF3, LRIG1, AK4, RHOB, C7, RBM34, NDRG2,
ALDH6A1, PRDX2, LXN, HEY1, TPK1, LY75, KIF20A, SLC2A10, CHI3L1, VAPB, MGP, MS4A3, SLN, MXI1, IL33, A2M, TGM2, TCF21, SLC15A2, TTN, P4HB, PLTP, MT1G, MARCHF3, WWTR1,
LAPTM5, RBBP7, C3, H1-0, BCL11A, TCN1, SELENBP1, IRF8, TMT1A, PRUNE2, ANXA3, DDR2, RNF128, FEZ1, CD53, DIRAS3, FCER1A, HS3ST1, PDZD2, ABCA8, ID4, PDIA3, DCK, STK17A, SLC39A4,
KLF9, SORD, MMP12, SOSTDC1, ZBTB18, SERPINE2, PIP5K1B, ARHGDIB, SPINT2, GPM6A, MED1, CSF2RB, NAE1, TM9SF3, PDE4B, MAOA, ADIRF, GLUL, ITPKB, AKAP12, IL17RB, VWA5A, PTPRO, NHERF1, THBD,
PTPRZ1, S100P, PALLD, SLC2A5, LYVE1, CD93, HOPX, NPTX2, CH25H, MTHFD1, NDFIP1, NUP85, NRCAM, CRYAB, PODXL, MYBPC1, AOX1, RAD23A, MAOB, GALNT12, AKAP1, MYOF, COLEC11, MT3, POLE2,
DMD, HHEX, TMEM176A, BDH2, HAUS4, MNDA, GPX2, RPS4Y1, GPD1L, GCA, ZNF185, FABP7, GPR183, TMEM100, AQP1, MPO, C1R, CD69, GALNT7, PAK1, PLA2G5, NQO1, ASCL1, TICAM1, FERMT1,
NUDT4, MT1M, SH3YL1, SLC4A1, VCAM1, ASAP1, PDE2A, PBX1, NDRG1, ADGRL2, CD86, PNMA2, ARHGEF6, FGFR3, ARHGEF3, CPM, TIMM9, RNASE6, SERPINA1, GIMAP4, LPXN, IL6ST, ANO10, SELL, CHEK2,
NCAPH, GSTM3, PLPP3, CARMIL1, GSTA1, GAP43, RHOA, HILPDA, MTMR11, LCP2, TSPAN12, CNR1, EFEMP1, VSIG4, CCDC47, CTSS, MAN1C1, TMX1, ENPP4, PUDP, FMO2, CLDN10, FKBP1B, PRKCQ, RNASE2

Decreased expression (250):
GAPDH, SYNGR3, ISG15, AMDHD2, IFI6, NFKBIE, IER5, POU2AF1, CTSK, ASPN, HSPA1A, COL11A1, LRRC15, NVL, COMP, IL1B, IGFBP1, COL6A2, CCL20, COL6A1, USP7, APOD, DNMT3A, PIP, MMP11,
COL16A1, CRISPLD2, CHAC1, PEG10, SCGB1D2, SUPV3L1, COL10A1, IGHMBP2, IFITM1, AKR1C2, KLK5, TNFRSF17, GRP, UCHL1, PARP12, LYPD1, STEAP1, CRABP2, VTCN1, TAP1, OAS3, SLC16A6, CEL, RGS16, IRF7,
FTH1, CEBPA, TIMP3, COL5A1, CD79A, CASP10, AMIGO2, IFIH1, BRD2, SCGB2A2, CYP1B1, GREM1, KRT81, DBN1, MMP13, UBE2L6, CLEC3B, LPIN1, IRS1, GSE1, COL5A2, COL6A3, DEGS1, PDGFRL, PLXNC1,
SCUBE2, STC2, QPCT, ELN, CLGN, TPD52, WT1, NID2, CPB1, NOTCH2NLA, ARHGAP17, MZB1, COL3A1, PAEP, CLCN7, AP3S1, CTH, KLF10, TNFAIP3, TNFAIP6, NBPF10, PDPK1, IFIT1, TRAF3, FGB,
OLFML2B, SLCO3A1, SFTPB, RAMP1, DNAJA1, IGF2BP3, YBX3, AKR1C1, MLF1, CYP4B1, GAS6, MRPS16, ANKRD11, MBD1, GEM, CSNK2B, VPS37B, IFI44, MDK, CLN3, STAT1, NUAK1, TSPYL5, GADD45A, PLEKHM1,
EPYC, NUSAP1, DSP, NSG1, ZNF721, SEMA3C, GNAS, UCP2, DXO, ENPP1, COX6A1, L1CAM, THBS2, OLFML2A, ANXA4, C11orf24, ZIC1, AKAP8L, MAPK8IP3, TATDN2, ACAN, CD19, MBNL2, NUTF2, MMP2,
SMAD7, XIC, OAS1, RIGI, RPS27L, CYB5R1, COL2A1, DEAF1, HSPH1, PHACTR1, KIF1A, ITM2C, DDIT3, PAX5, PCOLCE, ITPR3, NR0B1, GCH1, CDA, CLDN3, CCL5, PKD1P1, FOXD1, ADRB2, GOLGA8A,
PSMB1, SH2B3, MFAP5, ELOVL4, THBS3, IL11, RASGRP3, NSUN5, IL13RA2, WASF1, SKIC2, COL1A1, HIP1R, PXDN, NRIP3, PLK2, PTGER3, SLC25A14, MLPH, BEX3, SHOX2, CHKB, KRTAP1-1, KCNMA1, NKX2-2,
TM4SF1, AEBP1, MARCKSL1, MYO1B, SIRT3, MRPL28, HSPG2, ERO1B, BRINP1, EML3, CCNJL, PSMB2, PLAAT4, DPP8, TMEM131L, TAPBP, SERPINB2, ISYNA1, CASP2, OXTR, SFRP4, TRANK1, ZSWIM8, PTP4A3, TBC1D9B,
ATP6V0D1, BUD23, MARCKS, SIX1, UGT2B4, CKS2, EIF3L, IGF2R, PELO, CCN5, SLC22A1, INA, KYNU, BTG3, RBCK1, NDUFV1, CHST12, FKBP11, PIEZO1, STC1, RUNX3, CNMD, MAPKBP1, SLC38A4, NOL3
